Silenced gene: RUBCN
Species: Homo sapiens
Database: CM4AI KOLF21J CRISPRi Gene Perturbation Atlas, Harmonizome

Up-regulated genes (222):
C8orf90, TMEM100, SPOCK2, DNMT3L, TNFRSF19, STAT4, STBD1, HLA-B, REN, KCNT1, HSF4, STRIT1, UGT2B4, ARSF, ERVW-1, MYOM3, PCDHGC4, RAX, AXDND1, AP1S2, SLC48A1, EPHA5, SSC5D, LEP, PLA2G2A,
PHF1, FETUB, BMX, CLEC20A, CTXN2, EFEMP2, NUTM2G, RRAD, SLC39A12, CLEC4C, TAS2R5, SYT12, ERICH6B, MSX1, CEACAM1, TCN1, CTSO, VCAM1, ERLN, HCK, EPX, ITGB4, CEP63, H2BW2, TBX1,
TEX12, GDF10, GRIN1, CTXND1, OXER1, FUZ, SLCO2B1, CT55, VSIR, MYF5, LGALS12, C8orf82, SEC14L3, BRINP2, TEKT1, PANO1, CSAG1, C1orf216, SIX2, CCDC87, FAM151A, TMEM156, NPPA, SERINC4, SCNN1G,
GALR3, PCP4, KCNS1, RGS22, SLC25A44, MYH13, LOX, CD53, OGFR, VSTM2A, TRAM1L1, ADGB, PLEKHG7, NR1H4, HTD2, MMP12, TMEM236, LITAFD, MPIG6B, EPG5, PPP1R10, CITED1, PIK3R3, VCX3B, KIFC2,
AQP5, TAX1BP3, ZNF653, RTL5, CIB1, TAS2R60, PROX2, PHF24, DSG1, PRDM7, C16orf78, CPHXL2, TMEM39B, BNC1, TMEM176B, DYNAP, HEATR9, TTC29, FXYD3, TRIM6, AVP, YIPF7, CMPK2, TMEM45B, NME7,
CAPS, IFI16, LPA, SMLR1, PINLYP, C9orf152, GSTT2, TPSB2, BCL2L12, PNLIPRP2, XIRP2, TNFRSF18, IL6, MPL, FBXL19, COX7A1, TALDO1, REP15, NUTM2B, PRSS50, LOC124900192, CA1, AVEN, NBPF3, HDX,
SLC16A8, NPBWR1, SLC27A6, MARCOL, UNC13C, VWC2L, PCDHB1, TCEA3, TMEM86A, TCEAL5, CIMAP1D, NT5E, PRB1, CHAD, SLITRK6, PPRC1, STXBP3, CTNNB1, ZNF157, UPK1A, LCP2, IL1A, UNKL, SLC25A48, SLC39A9,
TAS2R19, FPR3, TMC8, PKDREJ, GSTT2B, AP3S1, PIKFYVE, XPO5, COL15A1, ATG4C, KLHL34, PRDM12, MINDY4B, IRX4, CHST5, WNT16, LGALS7B, ITK, ADAMTSL2, C1orf202, UBA7, EXOC1L, CLEC4G, ZNF436, HCRT,
NR1I2, NPTN, TCERG1L, TXLNB, HPS4, ADA2, FAM110A, APOL6, ZPBP, PF4V1, TRIM10, MGRN1, PNPLA5, RGPD4, GNG8, AREL1, SLC6A19, TCERG1, ACP7, CCSER1, NDUFA6, VN1R1
